# Folic acid_HT-29

Organism: Homo sapiens
Source: Harmonizome dataset Tahoe Therapeutics Tahoe 100M Perturbation Atlas
Set type: drug perturbation
Association: gene-drug perturbation associations by differential expression of gene following drug perturbation
Measurement: gene expression by RNA-seq

Folic acid perturbation in HT-29 cell line (Tahoe Therapeutics)

Increased expression (100):
LMO7 RPLP1 STK24 BCL2L1 RPS19 SMAD3 FAT1 EZR RPLP2 MYH9 CTNND1 ROCK2 ADARB1 ST3GAL1 TXNRD1 MYO1E RPS16 SPRED2 SLC2A1 AHNAK EXT1 PDZD8 WWC1 RPS11 ANXA11
LATS2 ACTN4 ARHGAP23 HIVEP2 PRR5L RHPN2 CLIC5 RPL28 GSE1 CYP3A5 TRAPPC9 SAMD4A IMMP2L PPL NTN4 ST14 NIBAN2 RPL23 CTBP2 MBNL1 RPL21 RNF43 LRCH1 LUC7L3 NEDD4L
ITGB1 SMYD3 NCEH1 PLA2R1 PLK2 NSMCE2 NFAT5 ARHGAP42 ASAP2 SREK1 RPL5 FLNB SHROOM3 ENC1 ITGB4 YPEL2 FLNA RPS29 RPS21 RPL36 TGFA OSBPL10 ANK3 SLC12A2 SPTBN1
UTRN ATAD2 FOXO1 ARHGEF12 DOCK5 YWHAZ KHDRBS1 RPL31 PTPN1 RPL32 GPRC5A TNRC18 B4GALT5 AGRN PLEC EEF1A1 RPS15 IGF2BP2 YAP1 DIAPH1 ABTB2 WDPCP KIAA0232 PARD3B PICALM

Decreased expression (100):
ATP1B1, TPT1, NDRG1, MYH14, FRY, PTMA, GAPDH, ERRFI1, KRT20, PDIA3, FTH1, EPS8, RAD21, PGK1, LDHA, GFPT1, FNDC3B, ERO1A, P4HA1, HSPA5, SCD, AGR2, B2M, MMP7, LYZ,
HM13, INTS6, PABPC1, ZSWIM6, AREG, FTL, GMDS, GCNT3, AGAP1, KRT19, FAM13A, SQSTM1, PLOD2, IARS1, GOLGA4, ERN1, TMEM123, ZNF292, CD2AP, ENO1, SEC31A, HMGCS1, ASPH, GNPDA1, GARS1,
CANX, EPB41, LARP1B, ARL6IP1, DIAPH2, HSP90AB1, HSPD1, RNF213, GNAS, TAX1BP1, LOC102724023, HSP90AA1, GOLGB1, EGR1, TMEM65, ACTG1, LAMA4, ARHGAP32, RPS6, SQLE, TOP2A, JUN, PHF3, INSIG1, FAM162A,
P4HB, RPLP0, ZFAND3, HKDC1, RAB1A, BBX, DNAJA1, STARD4, KDM3A, WDR45B, KIF5B, CCNY, PDIA6, ARIH1, SLC38A1, MAGT1, RAB7A, GNGT1, NIPBL, KMT2C, RBCK1, ACACA, CUX1, CALU, CENPF
